BRD-K09778810_FGIN-1-27_MCF7_6.0_h_10.0_um
Homo sapiens, Harmonizome dataset LINCS L1000 CMAP Signatures of Differentially Expressed Genes for Small Molecules

Set type: small molecule perturbation
Association: gene-small molecule associations by differential expression of gene following small molecule perturbation
Measurement: gene expression by L1000 assay

Increased expression (22):
1060P11.3, COL4A1, COL4A2, COL4A5, CRYM, CXCL8, DSP, FN1, FZD6, GALNT14, IGFBP5, KRT7, LOC100505650, PDZK1, PLPP3, PTPRO, PTX3, SERPINA1, SNAP25, SPOCK1, THBS1, WNT5A

Decreased expression (15):
- SPINK2 (serine peptidase inhibitor Kazal type 2)
- CFD (complement factor D)
- PRKAR2B (protein kinase cAMP-dependent type II regulatory subunit beta)
- HOXA5 (homeobox A5)
- IGF1 (insulin like growth factor 1)
- INSIG1 (insulin induced gene 1)
- TBC1D4 (TBC1 domain family member 4)
- TMSB15A (thymosin beta 15A)
- SEC61G (SEC61 translocon subunit gamma)
- ATP5F1E (ATP synthase F1 subunit epsilon)
- MSMO1 (methylsterol monooxygenase 1)
- SNRPE (small nuclear ribonucleoprotein polypeptide E)
- RARRES2 (retinoic acid receptor responder 2)
- SDCBP (syndecan binding protein)
- LSM5 (LSM5 homolog, U6 small nuclear RNA and mRNA degradation associated)
